Organism: Homo sapiens
Source: CM4AI KOLF21J CRISPRi Gene Perturbation Atlas, Harmonizome

Up-regulated genes (441):
KCNB1, IQUB, SLC22A16, PANX2, CCDC60, FGF20, SNX31, FCRL5, ZNF497, ISCA2, WWC3, SEMA4F, SHBG, KCNJ8, SCT, DHX38, FUT2, HINT3, PDE6B, TMEM132B, PRXL2C, RAB4A, HRK, GBP3, ALKBH6,
FERRY3, REC8, ZNF595, C1QL1, HGH1, ZBTB7C, LAMP3, ZNF684, ART4, PRPH2, MYORG, TAS2R19, IFT70A, MUC19, CFAP58, GLI1, ACSM1, CD160, TRIP12, MAB21L1, LYPLA2, SVEP1, CD70, RBSN, SAXO1,
FBN1, SMIM41, MTF1, ZNF772, PPP1R14C, PMFBP1, GLIS3, ATP8B4, SGK2, LIMCH1, OSCP1, ZFP36, GCC2, CAMK2B, SDC3, SERPINB4, RNASEH2A, PRSS51, CLEC2L, TDRD5, MAT2A, CERS4, TM4SF20, MTMR4, LOC124904542,
ZNF311, BTBD19, LRRC37A, ANGPTL4, MAGEA4, DCLK3, PWWP2B, SLC15A1, LCN10, CNTF, DPP7, PHYHIP, LRRC61, LATS2, COL6A5, LHX8, CLDN18, SERINC5, P4HA2, ADORA2B, PROSER1, ARC, SIGLEC10, SAP30BP, H2BC10,
MEIS2, HID1, INSC, SLC19A1, VPS51, FLRT3, GPRASP3, TCF3, MCM4, AP5S1, GPR75-ASB3, RPA4, AHSG, SPTLC3, SNX12, DPH5, HEY1, MAN2A2, AEBP1, YEATS2, SERF1A, ARHGEF35, TAS2R31, IGLON5, AXIN2,
SERPINF2, PNPLA7, H4C13, KCNMB2, EPHX3, CYP3A7, PPP1R1B, NHERF2, FZD8, HMCN2, NEUROD4, GRIA2, VCAN, EMX1, CDKL4, CSNK1G2, ERAS, HTR2B, RET, OTOF, TERF2, MFNG, NEB, GABRB3, APOA1,
ACSS3, OVCH2, MEGF10-DT, S1PR1, TSNAXIP1, CTRC, FBP2, IL22RA1, GPR171, CRAT, LGSN, CCN3, PVRIG, CLCN2, WNT3, SPTSSB, UBE2QL1, OR56A4, PRDM14, RDH13, HRH4, LRFN1, AHDC1, CTCFL, TOP1,
JOSD2, GMIP, OGG1, SLC14A2, SELPLG, B3GNT8, AGAP9, NCR1, STEAP3, IL20RB, GPR4, STAG1, ORM2, VASN, TNC, PHACTR1, MTNR1A, UNC5CL, IGFL3, POM121L2, PTBP1, GAD1, RBKS, PCDHGB4, LRMDA,
TMEM200C, PRUNE1, RNF4, PTPRJ, CYP11A1, RBPJL, VILL, QSOX1, USP14, FBXO32, TGFA, CRYAB, ZBTB47, LIPH, ANK2, HGD, MMAA, DHX57, AGMO, VEGFC, BRDT, TDRD7, ELP2, METTL27, BROX,
ALDH1B1, STAC, CPEB1, ERVFRD-1, BCL2, DIO2, C19orf85, ELOVL6, ASPG, LBP, MYOM1, ZNF446, MROH9, COXFA4L2, TMEM161A, SBK2, RGS19, PSCA, SYNJ1, ZC3H11A, VWA8, AMBP, NRL, TCP11L2, SH2D4B,
PNMA8A, ZFP3, LAMA4, POU2F2, ELFN1, ZNF234, SLC26A4, YJEFN3, CHCHD5, TMEM132D, ARMCX6, VPS37D, DDIT3, LTBP4, LRRTM2, MEPE, C16orf95, KRCC1, ARSL, C1orf116, FER1L6, BCL6B, ITPKC, MICALL2, REEP6,
FAM151B, ZNF112, MRE11, BMP8A, OXSM, C11orf86, TTBK1, TNMD, TMEM201, SAP25, SEPTIN4, PHETA1, DIAPH2, SLC47A2, TINCR, TM9SF3, CACNB1, ARG1, LIG4, CD48, DCLK2, NPPA, DMRTA1, CORO6, CRYZL2P-SEC16B,
MMD2, OOEP, ADAMTSL4, CILP2, GXYLT1, ZGLP1, NEIL1, TNFRSF10B, PDZK1, AGT, SSUH2, DUSP8, PLA2G4A, TREH, RASD2, GGTA1, NDC1, ZNF536, C9orf78, OSMR, NT5E, AZU1, NAPEPLD, ELF3, CCDC177,
ZNF843, CALML4, MAP6, ALX4, TCF19, FOS, NXNL2, APOBEC3D, ZNF442, KCNJ9, GPATCH3, SLC9B1, KCNG2, FOXI3, C9orf152, RAG1, ZFP41, RAB11B, MS4A4E, CLC, NIT2, FOSL2, NUDT8, GNAI1, NUTM2A,
FABP12, SUSD1, RAPSN, KCNT2, HERC6, CFAP43, FZD1, RBM34, C17orf78, USP10, MASTL, RASSF9, SPEF1, WWP2, PRELID3A, SMIM36, DHFR, CFAP300, MEIS1, KCTD19, ERICH6, KCNMB1, SP8, THSD7A, PCDHB3,
KCNJ2, STYK1, SPACDR, ALK, TTC29, C6orf118, PEX11G, SLC22A4, DUSP26, HHIPL1, RNF222, EFHB, COG3, NAT16, IGSF23, EHD2, FRAT1, TMPRSS12, ART3, MYO15B, ENTPD2, MED10, CPB2, HPCA, MCF2L,
DOK7, TTLL2, DGKQ, NUDT17, CYSRT1, ARMC3, GPR176, CYP4X1, FBLN5, CFAP74, GADD45B, DIPK1B, GFPT2, FNDC9, ATP6V1C1, LRRC3, ZSCAN4, SALL1, DPY19L2, TSGA10IP, ZNF532, SRGAP3, BTLA, TMEM17, SLC48A1,
COL8A2, RAB24, PDS5B, CENPVL3, PPP1R2B, SCAND3, ZBTB32, ZNF804A, ASB1, ZNF561, ACP5, FLT3, IGFBP7, ZFP69B, KIAA0319L, IL40

Silenced gene: SLF2
